# CPC006 HCT116 6H-BRD-K64642496-40.0

Organism: Homo sapiens
Source: Enrichr library LINCS L1000 Chem Pert
Set type: genes differentially expressed after treatment with a drug or compound
Resource: https://clue.io/

Up-regulated or higher (80):
- AAGAB (alpha and gamma adaptin binding protein)
- ADCY2 (adenylate cyclase 2)
- ADH5 (alcohol dehydrogenase 5 (class III), chi polypeptide)
- ALDH1A3 (aldehyde dehydrogenase 1 family member A3)
- ALG12 (ALG12 alpha-1,6-mannosyltransferase)
- AMACR (alpha-methylacyl-CoA racemase)
- APEH (acylaminoacyl-peptide hydrolase)
- ARID4A (AT-rich interaction domain 4A)
- ASPN (asporin)
- ASRGL1 (asparaginase and isoaspartyl peptidase 1)
- ATF4 (activating transcription factor 4)
- ATP6V0C (ATPase H+ transporting V0 subunit c)
- ATP6V1D (ATPase H+ transporting V1 subunit D)
- AURKA (aurora kinase A)
- BBS4 (Bardet-Biedl syndrome 4)
- BMP15 (bone morphogenetic protein 15)
- BNIP3 (BCL2 interacting protein 3)
- BUB1 (BUB1 mitotic checkpoint serine/threonine kinase)
- C2CD5 (C2 calcium dependent domain containing 5)
- C5 (complement C5)
- CALM1 (calmodulin 1)
- CAMK2B (calcium/calmodulin dependent protein kinase II beta)
- CBLL1 (Cbl proto-oncogene like 1)
- CCDC144A (coiled-coil domain containing 144A)
- CCL25 (C-C motif chemokine ligand 25)
- CD27 (CD27 molecule)
- CDK17 (cyclin dependent kinase 17)
- CEP104 (centrosomal protein 104)
- CEP76 (centrosomal protein 76)
- CHCHD7 (coiled-coil-helix-coiled-coil-helix domain containing 7)
- CLCNKB (chloride voltage-gated channel Kb)
- DECR2 (2,4-dienoyl-CoA reductase 2)
- DNAH9 (dynein axonemal heavy chain 9)
- DR1 (down-regulator of transcription 1)
- EPB41L1 (erythrocyte membrane protein band 4.1 like 1)
- FBLN2 (fibulin 2)
- GAPDH (glyceraldehyde-3-phosphate dehydrogenase)
- GPR85 (G protein-coupled receptor 85)
- GRID2 (glutamate ionotropic receptor delta type subunit 2)
- GRTP1 (growth hormone regulated TBC protein 1)
- H3C11 (H3 clustered histone 11)
- HSD17B11 (hydroxysteroid 17-beta dehydrogenase 11)
- IDUA (alpha-L-iduronidase)
- INTS9 (integrator complex subunit 9)
- LCK (LCK proto-oncogene, Src family tyrosine kinase)
- LPGAT1 (lysophosphatidylglycerol acyltransferase 1)
- MAP2K2 (mitogen-activated protein kinase kinase 2)
- MBNL1 (muscleblind like splicing regulator 1)
- MEIS3P1 (Meis homeobox 3 pseudogene 1)
- MNAT1 (MNAT1 component of CDK activating kinase)
- MTMR7 (myotubularin related protein 7)
- NCR1 (natural cytotoxicity triggering receptor 1)
- NCR3 (natural cytotoxicity triggering receptor 3)
- PDHX (pyruvate dehydrogenase complex component X)
- PGAM1 (phosphoglycerate mutase 1)
- PLS1 (plastin 1)
- POLR2I (RNA polymerase II subunit I)
- POLR3F (RNA polymerase III subunit F)
- POU3F2 (POU class 3 homeobox 2)
- PTPRC (protein tyrosine phosphatase receptor type C)
- RFX1 (regulatory factor X1)
- RPL31 (ribosomal protein L31)
- SCYL3 (SCY1 like pseudokinase 3)
- SLC27A3 (solute carrier family 27 member 3)
- SLC38A6 (solute carrier family 38 member 6)
- SNCA (synuclein alpha)
- SPP1 (secreted phosphoprotein 1)
- STX1A (syntaxin 1A)
- STXBP2 (syntaxin binding protein 2)
- TBC1D1 (TBC1 domain family member 1)
- TCF3 (transcription factor 3)
- UBQLN2 (ubiquilin 2)
- WWC2 (WW and C2 domain containing 2)
- ZNF10 (zinc finger protein 10)
- ZSCAN5A (zinc finger and SCAN domain containing 5A)
- ZSWIM1 (zinc finger SWIM-type containing 1)
- ZWILCH (zwilch kinetochore protein)
- ZWINT (ZW10 interacting kinetochore protein)
- ZXDB (zinc finger X-linked duplicated B)
- ZXDC (ZXD family zinc finger C)

Down-regulated or lower (44):
- AADAC (arylacetamide deacetylase)
- ALX3 (ALX homeobox 3)
- ANO10 (anoctamin 10)
- ATP6V1C1 (ATPase H+ transporting V1 subunit C1)
- BARX1 (BARX homeobox 1)
- BTD (biotinidase)
- C6orf62 (chromosome 6 open reading frame 62)
- CAV1 (caveolin 1)
- CCDC33 (coiled-coil domain containing 33)
- CCNE2 (cyclin E2)
- CD3E (CD3 epsilon subunit of T-cell receptor complex)
- CD84 (CD84 molecule)
- CDK16 (cyclin dependent kinase 16)
- CMC2 (C-X9-C motif containing 2)
- COMMD4 (COMM domain containing 4)
- CTNNA1 (catenin alpha 1)
- DAG1 (dystroglycan 1)
- DCAF7 (DDB1 and CUL4 associated factor 7)
- DNAJB1 (DnaJ heat shock protein family (Hsp40) member B1)
- DSCR4 (Down syndrome critical region 4)
- DTNA (dystrobrevin alpha)
- EPB41L3 (erythrocyte membrane protein band 4.1 like 3)
- FHL2 (four and a half LIM domains 2)
- FUT1 (fucosyltransferase 1 (H blood group))
- H1-1 (H1.1 linker histone, cluster member)
- H2AC11 (H2A clustered histone 11)
- HEG1 (heart development protein with EGF like domains 1)
- HMOX1 (heme oxygenase 1)
- KCNJ16 (potassium inwardly rectifying channel subfamily J member 16)
- KLHL21 (kelch like family member 21)
- LDB3 (LIM domain binding 3)
- LHFPL6 (LHFPL tetraspan subfamily member 6)
- LHX1 (LIM homeobox 1)
- PKD1L1-AS1 (PKD1L1 antisense RNA 1)
- PRKCI (protein kinase C iota)
- PUM2 (pumilio RNA binding family member 2)
- RXYLT1 (ribitol xylosyltransferase 1)
- SEC22B (SEC22 homolog B, vesicle trafficking protein)
- SGF29 (SAGA complex associated factor 29)
- SYNRG (synergin gamma)
- TIMM17B (translocase of inner mitochondrial membrane 17B)
- TRPM3 (transient receptor potential cation channel subfamily M member 3)
- UBE3C (ubiquitin protein ligase E3C)
- ZNF329 (zinc finger protein 329)
